Organism: Homo sapiens
Source: Harmonizome dataset Carcinogenome Chemical Perturbation Carcinogenicity Signatures
Set type: small molecule perturbation
Association: gene-small molecule perturbation associations by differential expression of gene following small molecule perturbation
Measurement: gene expression by L1000 assay

Increased expression (577):
CDPF1, TXNRD1, STX1A, ABHD4, TIMP2, LCN2, FOSL1, IGFBP3, NR1H2, ARHGEF2, INPP1, P4HTM, GFPT1, CLPX, BACE2, MTHFD2, DNAJB2, RELB, NPC1, TIPARP, SQSTM1, CNPY3, BIRC2, FHL2, CYCS,
DDIT4, CASC3, SHB, POLD4, AARS1, PPARG, SQOR, MICALL1, CDK7, CSNK1E, GRB10, ADGRE5, NOTCH1, ZFP36, LSR, GFOD1, PTK2, MYC, VAT1, TICAM1, IL4R, TRIM13, GOLT1B, LRP10, HLA-DMA,
MVP, UBQLN2, MBNL1, EGR1, EIF4EBP1, PTPN12, TRIB1, ALAS1, CLIP4, TERF2IP, ADGRG1, NUP58, GNAI1, DNM1L, MAST2, DUSP8, RRP12, IGF2BP2, ATP6V1E1, FOXJ3, TESK1, KDM5A, KIFBP, PSMD2, LOC128125814,
KCMF1, EPS8, CCNA1, ZBTB35, GARS1, GABRP, OSGIN2, TBC1D15, RAB21, MTERF3, YIPF3, PTPRK, ADO, GSTZ1, PMM2, JOSD1, YARS1, H2BC21, CRISP2, IER3, MAFF, MBNL2, TES, SMAD3, PRKCD,
SARS1, GPC1, EVL, GTPBP2, TENT4A, ABL1, MAP7, MMP7, SNX7, SMURF1, MAGIX, ZYX, BTG3, KDM6B, E2F2, SLC35F2, CNTNAP3B, IL37, PPP2R5E, RPL39L, RGCC, STK10, PIK3CA, SMNDC1, PNKP,
PPP2R3C, TP53BP2, KCNK1, CD55, HERC6, RGS2, RAP1GAP, RAI14, RAB11FIP2, CLK3, PLK3, CDC42EP1, ANO1, ADRB2, CAMTA2, CTSL, WDR13, MYO1D, RIPK4, CLDN4, ADAM2, SLC27A3, SH3GLB1, EIF3D, PLA2G4A,
PXDC1, RAB3B, ANXA11, MTHFD2L, NRBF2, SLC20A2, PLSCR3, KLHL4, LIN37, B3GNT3, DNASE2B, HRK, ZFAND5, PTPRF, H2BC17, FUT1, TEAD3, PTPN14, NR1D1, PCDHB11, SLC12A6, ATF4, IARS1, NDEL1, PLEKHA1,
CMAS, PHLDA2, RALB, SERPINB2, PLA2G2F, SYNGR3, MEST, PHF1, CSGALNACT2, HPSE, EPHA3, STAP2, CFLAR, MBTD1, NCK1, TJP1, NACA2, NR1D2, PDE8A, N4BP3, DRD1, CARS1, PER1, GNL2, SRC,
KCTD13, TAPT1, UBE2H, SNX13, RUSC2, USP15, GID4, TBPL1, GPR87, TBL2, NT5E, TUT7, IFRD1, PRAF2, ATOSB, LARP6, BAG6, KHDC4, PPARD, ARAP2, ATF6, MCHR1, AADAC, YY1AP1, DLGAP4,
PPP1R15A, PTPN3, ULK1, SOCS2, RNF103, BEAN1, TTLL4, FGF12, YIPF4, HSD3B2, ANGPTL2, ATF3, MYH9, POU1F1, MLNR, DGKE, CACNA1C, WARS1, PDGFA, PDE6C, TMEM156, FABP2, KLHL21, NPDC1, POU6F2,
TAX1BP1, DMTF1, MAPKAPK2, HABP2, SERPINB7, KRT86, IL2, CHRNB4, GTF3C3, ADGB, TIGD6, PCK2, GADD45A, PSORS1C1, BYSL, ATP8B3, UPP1, HABP4, PAPOLB, HBP1, ZNF585B, VSIG2, HTR2A, HERPUD1, PHKA1,
YME1L1, KIAA0513, GTF2E2, KCNG1, EIF4A2, CLIP2, TSPAN2, KCNG2, PLA2G4C, MAPKAPK5, TCP11, PRKAG2, SERINC1, TEX12, GIPC1, ELF4, MAP7D1, ARFGAP3, PSG5, ARHGAP8, NIBAN1, NOL3, MFSD6, SUCO, CDK5R1,
VPS37B, SCRT1, H2BC6, EZR, NCOA3, CYB5R3, SLC25A31, NGFR, TMEM184B, GDI1, PPRC1, ZBTB7C, APPL2, TRPM6, LDHAL6B, NFATC4, KCTD9, RPS6KA2, SRSF4, ZNF674, VCY1B, FOXD1, SEC14L1, STON1-GTF2A1L, FOXN1,
JHY, SPAG9, HDLBP, EXOC6B, NPVF, USP3, MED15, AP4E1, GOLT1A, PRSS8, BRWD1, KIAA0408, WDR46, KCNE1, CAMTA1, GAPDHS, CDC42BPB, TBC1D22B, ZBTB33, CACNB3, ITGA5, SCGB1A1, RIPK1, SORBS3, OMP,
CLTB, CD2AP, IL11, ANKRD12, KDM3A, PDHA2, RASGRP3, ZFAND3, ITGAV, RFX3, NCKAP1, ZBTB10, CYTH2, IFNA5, TSC22D1, ABHD11, EIF3L, PURG, PPP1R13B, ZNF80, GCM2, STAT5B, SRFBP1, HOXB8, RAB9A,
RSF1, TIMP1, AGPAT4, HCRTR1, CFAP73, ZNF141, IL36RN, ATXN7, PLS1, ZNF549, ATXN3L, DDX4, INHBE, GLRA3, FBXO7, SMR3A, MORC1, CYSLTR1, DCUN1D2, KLF7, PARP6, AGBL3, SNX16, DOCK3, CCDC144A,
HID1, IMPG1, MMUT, CINP, UBQLN3, CEACAM1, BTG4, MAN2A1, SREBF2, CACNA1F, OR2J3, UBR4, LCOR, GABRA5, ZNF557, SLC25A30, GORASP2, QPCTL, ZNF343, DKK1, MAP3K2, KLF9, PPP1R13L, TEX10, PEDS1,
PPP2R5A, RHBDF1, ARC, LRIT1, PDZD8, AGO2, SPO11, SPATA1, RIPK2, FOXD3, CRYGB, FAM135A, TACR3, TAS2R9, RGPD8, SOS2, CFAP68, TRPC6, MAP4K3, SLC1A7, ACTN4, FBXO22, ZNF407, GRAMD1C, DGKB,
PMAIP1, DDX19B, LZTS3, GDAP1L1, ESS2, MAPK12, TMEM265, CYP24A1, UEVLD, TGFB1I1, INVS, MMP13, PSG2, CNTN5, GPR25, ATP6V1D, SPAM1, CCDC82, PELI1, TSPAN15, TAF1D, BRSK2, SPSB1, CCPG1, VNN1,
SPRYD7, STRN4, ARF4, CAMSAP2, PPM1A, MNT, SLC30A4, CLEC5A, KXD1, GSC2, CST1, F2RL1, GCC2, BCKDHA, OPN1SW, FCMR, JMJD1C, TBP, GPKOW, UIMC1, CEP170B, DNAH17, ITGB1, CMKLR2, BCL2L1,
ZNF354A, RFC2, KITLG, DDX10, C2CD2L, HIC1, P2RY10, SPINT1, RIN3, YIF1B, DYNC1I2, RAD21L1, XDH, NVL, RFPL1, EIF1B, MYH4, MMAB, BMP5, OCRL, SPRED2, CEBPZ, TGFA, RAB27B, CDC42EP3,
CST8, IFT54, RIOK3, BRD1, RB1CC1, VEZT, FZD1, BIRC3, TNFRSF11A, PSEN1, NFKB1, KLF3, CIRSR, WBP4, SLC3A2, CYLC1, MECR, FEZF2, SLC8A2, RIPOR1, NHERF2, VGLL1, CYB5R2, TRPC5, ATP1B4,
PAQR5, P2RY4, IRGC, UBAP1, PDPN, CASS4, DOP1B, ADAM29, ALOXE3, NPHP1, SLC6A16, EXOC5, CSRNP2, DCAF1, DNAJB5, ITPRID2, BCL2L13, GLRA1, MEF2A, NOL4, RBMXL2, ZNF451, CX3CL1, ANKRD7, TULP2,
ZNF234, TRIM23

Decreased expression (377):
CD320, B4GAT1, PARP1, PSRC1, BLCAP, PLEKHJ1, STMN1, SLC2A6, THAP11, TARBP1, HSPB1, POLE2, PCNA, PGAM4, IDH1, CEBPA, CCNA2, TCTN1, ZNF274, PLK1, INTS3, ADI1, CCNB1, STUB1, MYBL2,
ITGAE, AKR7A2, DECR1, TOP2A, HSD17B10, CDC20, SUV39H1, GLOD4, TMEM109, UBE2C, GTF2A2, PXMP2, HMGA2, ISOC1, UBE3C, ZW10, G3BP1, POLR1A, PIK3R4, COG7, BIRC5, RUVBL1, NLRP2B, AMDHD2, PAFAH1B3,
LBR, ZNF586, MRPL12, HACD3, MLEC, AURKB, IARS2, PCBD1, NUP85, NENF, MAP4K4, CDK1, CBR1, CRYZ, ICAM3, CCNB2, EPB41L2, LDHD, PKIG, TPM1, AKAP8, PRCP, PROS1, TFDP1, ERBB2,
SNRNP25, CDK4, CCND3, TSEN2, MYCBP, LAGE3, POP5, KIF4A, PSME2, MELK, LRIG1, ATP6V0B, MCM10, TMEM97, ALDOC, GAA, RNASE7, TLCD3A, NFIL3, HMOX1, CHEK2, PAGR1, PSMG1, CENPX, KANSL1,
TMEM106C, FABP5, C2CD5, PEPD, NCAPG2, AURKA, STIMATE, LMNB1, DHX29, PIP4K2B, CASP3, RPA3, CCNF, PGM1, TMEM14A, GSTM2, HADH, CHCHD7, RBM14-RBM4, RPIA, TUBB6, SHMT1, FAIM, FIS1, CENPA,
TXLNA, TSPAN6, ASF1B, PCCB, CSK, ARFIP2, SMARCD2, ZWINT, MRPL11, MSH6, POLA1, TK1, HYOU1, TEDC2, OIP5, ECHS1, ATP5MC1, SEPHS1, WDR77, TM9SF3, PLCB3, SCCPDH, LOC124907782, LRPAP1, PTTG1,
POLR2I, GINS2, ALG6, TBC1D10C, CDCA3, FKBP3, LYPLA1, FZD4, SNF8, DLGAP5, BNIP3, NME1, RFC5, KIFC1, DUT, GINS3, PDF, MAD2L1, DSG2, LYRM1, COA3, TMX1, GID8, NME4, EXTL2,
ANAPC15, PAXIP1, SLC7A5, RIOX1, QTRT1, HAT1, TRAPPC3, PSMB3, DERA, MRPL16, NUP62, PRUNE1, CDCA8, PRPSAP1, HOXA5, SCARB1, ABHD14A, TWF2, MAT2A, GPS1, PDSS1, NDUFS3, UNC119B, UBTF, LRRC61,
NAGPA, CDK5, FEN1, HEATR1, TMEM9B, TMCO1, VAV3, CARHSP1, MRPL34, GINS1, NASP, DEXI, PALB2, TFAM, SPPL2A, LSM12, CHEK1, DAG1, ECH1, MRPS7, EIF4A3, SASH3, MGST2, SLC25A10, CKS1B,
H2AX, ARF5, SCAND1, CCNE1, MRFAP1L1, SRSF9, CPSF4, METTL9, MRPL48, GYS1, WNT5A, NCAPD3, PFN1, NDUFA7, HSD17B11, CIAPIN1, PRPF4, TATDN2, HMMR, AGMAT, ATP5MF, PLA2G15, LMAN2L, PEBP1, BMP4,
RPS4Y1, GEMIN6, PPP1CA, DCXR, SNRPD3, ABCF3, GALNT1, ITGB1BP1, KIF11, ATP6V0E2, CETN3, NR2F6, SRSF1, FANCI, PDIA4, TCTN3, COQ3, SLC22A5, TRIP13, UQCR10, HEBP1, COMMD9, GALE, GET1, ID2,
TMEM50A, BST2, BANF1, SNX11, OXA1L, P4HA2, MYL9, MS4A6A, SS18L2, COA4, SLC9B2, MIS18A, TTC38, PIGF, ADISSP, CENPM, POLR3K, POLR2G, PPP4C, DPAGT1, TEFM, ENY2, UNG, ERH, SLC61A1,
NRIP1, CDKN3, HTD2, LSM5, TCTN2, YKT6, PDIA6, DFFB, TSPAN3, PAQR4, HSPA14, SDHB, IGFLR1, MYL6B, BDH1, ASB13, OCEL1, CHAF1A, ALG11, PYCR3, PSME1, NR1H3, RBBP4, KHK, PGRMC1,
PIGN, TIPIN, STAT3, FGGY, DTL, NIPSNAP1, NUP37, EMC9, PHB1, PYCARD, QDPR, CDK2AP2, PARN, DCK, HSD17B8, PAAF1, COG4, MCM4, KIF15, TBC1D16, MSRB2, FASTKD3, TRAPPC4, S100A4, RWDD3,
ERCC6L, CENPE, DSCC1, GCSH, TMPO, POLR2L, RRM2, DTYMK, C1S, NUDT6, KAT2A, CTSC, SNRNP40, CHAF1B, UBR7, IL6, CNOT7, NDC1, RBFOX1, GNAI2, AUNIP, MCUR1, SACM1L, ALDH9A1, PRR7,
KDELR2, DCTPP1

Set: CRCGN009_HEPG2_24H:H03
hexachlorophene 10.0 um perturbation at 24 h in HEPG2 (Carcinogenome)
